Organism: Homo sapiens
Source: Enrichr library SysMyo Muscle Gene Sets
Set type: genes differentially expressed in disease samples or models against controls
Resource: http://sys-myo.rhcloud.com/

Down-regulated or lower (126):
- ACTC1 (actin alpha cardiac muscle 1)
- ADA2 (adenosine deaminase 2)
- ADAR (adenosine deaminase RNA specific)
- ADCY5 (adenylate cyclase 5)
- ADD3 (adducin 3)
- ADRB1 (adrenoceptor beta 1)
- AK4 (adenylate kinase 4)
- APLP2 (amyloid beta precursor like protein 2)
- ARL15 (ARF like GTPase 15)
- ASAH1 (N-acylsphingosine amidohydrolase 1)
- ATP1A3 (ATPase Na+/K+ transporting subunit alpha 3)
- BEX3 (brain expressed X-linked 3)
- BEX4 (brain expressed X-linked 4)
- CAV2 (caveolin 2)
- CCND1 (cyclin D1)
- CCND2 (cyclin D2)
- CD58 (CD58 molecule)
- CD81 (CD81 molecule)
- CDH2 (cadherin 2)
- CDK18 (cyclin dependent kinase 18)
- CERS6 (ceramide synthase 6)
- CKB (creatine kinase B)
- CLGN (calmegin)
- CLIC4 (CLIC family member 4)
- CRIP2 (cysteine rich protein 2)
- CRYM (crystallin mu)
- CSDC2 (cold shock domain containing C2)
- CSGALNACT1 (chondroitin sulfate N-acetylgalactosaminyltransferase 1)
- CYBRD1 (cytochrome b reductase 1)
- DENND5A (DENN domain containing 5A)
- DPY19L4 (dpy-19 like 4)
- DSP (desmoplakin)
- DSTN (destrin, actin depolymerizing factor)
- EIF1B (eukaryotic translation initiation factor 1B)
- ELOVL5 (ELOVL fatty acid elongase 5)
- FAT1 (FAT atypical cadherin 1)
- FGF12 (fibroblast growth factor 12)
- FMR1 (fragile X messenger ribonucleoprotein 1)
- FYN (FYN proto-oncogene, Src family tyrosine kinase)
- GATA6 (GATA binding protein 6)
- GATA6-AS1 (GATA6 antisense RNA 1)
- GJA1 (gap junction protein alpha 1)
- GPNMB (glycoprotein nmb)
- GPR137B (G protein-coupled receptor 137B)
- HAND2-AS1 (HAND2 antisense RNA 1)
- HEATR5B (HEAT repeat containing 5B)
- HECW2 (HECT, C2 and WW domain containing E3 ubiquitin protein ligase 2)
- HEG1 (heart development protein with EGF like domains 1)
- ITGAV (integrin subunit alpha V)
- LAMB1 (laminin subunit beta 1)
- LGALS3 (galectin 3)
- LGALS3BP (galectin 3 binding protein)
- LGALS8 (galectin 8)
- LRRC49 (leucine rich repeat containing 49)
- MFHAS1 (multifunctional ROCO family signaling regulator 1)
- MPV17 (mitochondrial inner membrane protein MPV17)
- MTUS2 (microtubule associated scaffold protein 2)
- MYBPC3 (myosin binding protein C3)
- MYL9 (myosin light chain 9)
- MYOCD (myocardin)
- NAV2-AS2 (NAV2 antisense RNA 2)
- NCAM1 (neural cell adhesion molecule 1)
- NDRG4 (NDRG family member 4)
- NEBL (nebulette)
- NKX2-5 (NK2 homeobox 5)
- NRP1 (neuropilin 1)
- NTN4 (netrin 4)
- NUDT7 (nudix hydrolase 7)
- PARM1 (prostate androgen-regulated mucin-like protein 1)
- PARVA (parvin alpha)
- PDE1C (phosphodiesterase 1C)
- PDE3A (phosphodiesterase 3A)
- PIP5K1B (phosphatidylinositol-4-phosphate 5-kinase type 1 beta)
- PLCXD3 (phosphatidylinositol specific phospholipase C X domain containing 3)
- PLEKHA3 (pleckstrin homology domain containing A3)
- PLEKHA5 (pleckstrin homology domain containing A5)
- PLPP3 (phospholipid phosphatase 3)
- PPM1K (protein phosphatase, Mg2+/Mn2+ dependent 1K)
- PPP1R13B (protein phosphatase 1 regulatory subunit 13B)
- PPP1R13L (protein phosphatase 1 regulatory subunit 13 like)
- PROS1 (protein S)
- PSD3 (pleckstrin and Sec7 domain containing 3)
- PTGDS (prostaglandin D2 synthase)
- PTN (pleiotrophin)
- PXDNL (peroxidasin like)
- PYGB (glycogen phosphorylase B)
- RBPMS (RNA binding protein, mRNA processing factor)
- RBPMS2 (RNA binding protein, mRNA processing factor 2)
- RCBTB1 (RCC1 and BTB domain containing protein 1)
- RP11-382A20.3
- RP11-588K22.2
- RP11-700N1.1
- RP11-999E24.3
- RYR2 (ryanodine receptor 2)
- SCN7A (sodium voltage-gated channel alpha subunit 7)
- SGCE (sarcoglycan epsilon)
- SIPA1L2 (signal induced proliferation associated 1 like 2)
- SKA2 (spindle and kinetochore associated complex subunit 2)
- SLC12A7 (solute carrier family 12 member 7)
- SLC27A6 (solute carrier family 27 member 6)
- SLC4A3 (solute carrier family 4 member 3)
- SLC8A1 (solute carrier family 8 member A1)
- SLCO3A1 (solute carrier organic anion transporter family member 3A1)
- SMCO4 (single-pass membrane protein with coiled-coil domains 4)
- SNX7 (sorting nexin 7)
- SORBS2 (sorbin and SH3 domain containing 2)
- SPIN1 (spindlin 1)
- SPTAN1 (spectrin alpha, non-erythrocytic 1)
- SPTBN1 (spectrin beta, non-erythrocytic 1)
- SRPX (sushi repeat containing protein X-linked)
- STK39 (serine/threonine kinase 39)
- SUCO (SUN domain containing ossification factor)
- TANC1 (tetratricopeptide repeat, ankyrin repeat and coiled-coil containing 1)
- TAX1BP3 (Tax1 binding protein 3)
- TENM2 (teneurin transmembrane protein 2)
- TENT5A (terminal nucleotidyltransferase 5A)
- TESC (tescalcin)
- TNNI3 (troponin I3, cardiac type)
- TNNI3K (TNNI3 interacting kinase)
- TNNT2 (troponin T2, cardiac type)
- TRAK2 (trafficking kinesin protein 2)
- TRIM22 (tripartite motif containing 22)
- TSPAN18 (tetraspanin 18)
- TSPYL4 (TSPY like 4)
- TUSC3 (tumor suppressor candidate 3)
- WLS (Wnt ligand secretion mediator)

Set: MGS558 Human mixed sex skeletal muscle v heart GSE7307
Study: GSE7307
